# CPC002 HCC515 24H-wiskostatin-10.0

Organism: Homo sapiens
Source: Enrichr library LINCS L1000 Chem Pert
Set type: genes differentially expressed after treatment with a drug or compound
Resource: https://clue.io/

Up-regulated or higher (72):
ALDOA, ZNF287, ETS2, DLGAP4, SPP1, FRS2, CIZ1, CA12, CASKIN2, GMNN, CLEC1B, TRIM13, CLCNKB, CDK4, APMAP, ABL1, CDK2, EP300, CBFA2T2, DYNLL1, BATF, ELP4, BNC2, BCL6, RNF34,
CHCHD7, CASQ2, IL17RC, CLN3, EP400, CR2, NOTCH1, SMC1A, HUS1, ARHGAP28, MAP7D1, KDM4C, CALD1, DEXI, GNB5, ALDH9A1, CLASP2, PTK2B, PMAIP1, EPRS1, NXT1, CLCN7, CACNA1D, ITPR2, CD81,
CLTA, HLF, CHRDL1, RPL39L, DENND2D, ANKRD12, AMZ2, CACYBP, HK2, DSG2, COL1A1, NAXD, CCHCR1, ZNF862, ZSCAN32, DNAJC9, TMEM230, HLTF, MELK, KAZALD1, INVS, LOXL1

Down-regulated or lower (51):
ACTB, ACTR5, ADCY2, ADI1, APAF1, APOOL, ASB1, ATP5MJ, AVEN, BABAM2, CALU, CD47, CDC16, CDH18, CES3, CHD7, CLDN9, COA1, COL4A6, COL5A1, CTRL, CUL9, CXCR5, DAXX, DPF2,
DUSP3, EGFR, FXYD3, GFI1B, GK, GM2A, GOLGA2, GOLT1B, GPATCH3, GTF2A1, GTF2E2, H2AC8, IL27RA, LINC00574, LSR, MVB12B, OXCT1, PRR16, PSME2, PTPN21, PTPRC, SMC4, STAT5B, STX4, TAF6,
ZC2HC1C
